Organism: Homo sapiens
Source: Enrichr library RNAseq Automatic GEO Signatures Human
Set type: genes differentially expressed between conditions of a GEO RNA-seq study

Up-regulated or higher (250):
LRR1, TCF19, NDUFAF8, SRRT, IDH3A, WDR90, NDUFS3, GPATCH4, LAMC2, WDR77, PDE2A, PTS, MRM2, RNF152, MCM8, CAMK2B, NOL6, MYO1E, IFRD2, C11orf24, ETV4, PDHX, CIP2A, PGBD5, GMPPB,
MTRF1L, DNAJC9, NCAPG2, DHFR, JMJD6, CHKA, MYO5A, ALG8, LYSMD2, INO80C, SLC25A10, AFG3L2, SDF2L1, ARHGAP26, WDR1, RECQL4, KCNQ3, APEX2, BZW1, WDR46, MRPL21, CHST1, ISG20L2, CENPM, UBR7,
HSP90AA1, TEDC2, GRPEL1, STEAP1B, KLC2, DGKZ, ALDOA, CITED1, DUSP5, ALK, PRMT2IP, CYREN, EIF4A3, TIMM17A, SMAD3, PNO1, LETM1, CCDC137, SRD5A1, EMG1, EXOSC4, KCNK5, SELENOS, COPRS, CHSY1,
SDHD, TK1, RP13-1032I1.10, RRP7A, CSK, SRPRA, CCND3, URB2, PASK, MELK, CCDC86, LDHA, ADAT1, ESCO2, MICB, LRRC59, RPUSD1, SLBP, GINS4, HSPA6, RNF4, RAB5IF, TADA2B, HSPA8, EIF5,
COX8A, POLA2, IRAK1, CLSPN, ESRRA, IDE, FEN1, PKNOX2, CDCA5, NCAPH2, FIRRM, MRTO4, VDR, ABHD11, FAM78B, NOP2, SLC52A2, TERT, EED, UTP20, RAB39A, DNAJA1, TMEM70, LRWD1, NOP16,
MEA1, IPO4, DCTPP1, MICOS10, HSPA1B, E2F7, RELT, PPP1R14B, CCDC69, GALNT18, STIP1, TUBB4B, PSMC1, HSPH1, TRIP13, SLC2A1, KCTD9, PSMD1, RAB9B, AIMP2, TIMM21, PTDSS1, NAT10, TRMT61A, CH507-9B2.4,
FAU, LRRFIP1, GRWD1, PSMA1, BMP2, BRIX1, PANX1, NQO1, OLFML3, FAM81A, BRMS1, HNRNPAB, CTD-3074O7.11, SH3BGRL3, SCO2, PSMA7, PNP, PPM1F, TIAM1, API5, PSMB5, CYC1, MTCH2, POMP, LCMT2,
RPS26, UBN1, MACROH2A1, DDIAS, SRPRB, MGAT5B, ASF1B, ZWILCH, RP1L1, PGK1, AL021546.6, DNAJB1, XRCC3, NME1, CACNG4, AMOTL1, RIN1, PGAM1, NCAPG, MRM1, HYOU1, MYBBP1A, IMPDH1, PSMC3, SAAL1,
PPIF, MRPL12, MANF, NSUN2, IMP3, FRAS1, GMNN, BMP6, LAP3, TACC3, GPRIN1, SLC20A1, TIMP4, ATP5F1E, EIF6, GTF3C6, NTN1, TRMT6, DLAT, PPP1CA, SPTY2D1, BOP1, CCT5, RP11-140L24.4, SH3TC1,
TCEAL2, BAG2, DNAAF5, PPIB, LMF2, CDYL2, SALL3, GABBR2, MICA, GDF6, AEN, JTB, PGM2, CHORDC1, SEZ6L, CCDC85B, RMC1, COA4, NCAPD3, TUBGCP5, GCH1, GCSHP5, CSPG4P13, CAMK2N2, HMBS

Down-regulated or lower (249):
GNRHR2P1, NCKAP5, HS1BP3, IL1RAPL1, NCF2, NHLH1, ARX, ANOS1, SSBP2, LRRC3B, MAGEA1, AMOT, PCED1B, TMTC2, TMEM108, LTBP1, RAPGEF2, YPEL3, ANXA6, FCHO1, IGFBP5, CCDC146, RASSF9, GLDN, TMEM47,
LZTFL1, EZH1, ACTG2, CNTN1, YPEL5, NPIPA8, NREP, HDAC11, ELAVL4, ZNF521, RAB43P1, SAXO4, AGO4, DDIT4, CDKN1B, IGSF3, PRPF40B, RGPD5, NR1D2, PAK3, FAM229A, CELF2, HDAC5, C2CD5, TBC1D3D,
SYT4, MAST1, FHIT, ZNF204P, PRSS8, NR4A1, CXXC4, FERMT1, MAP2K6, PLCB2, LENG8, FOXP2, YIPF2, DCT, CROCC, MDFI, BCL6, GAB1, RP11-566K11.2, CLIC4, PAPLN, TMEM106B, PLEKHM3, CASTOR3P, DOCK4,
TMT1A, EXOC4, SKAP2, LEMD1, CTNND2, ANKRD65, SLC17A8, ANK2, EFEMP1, RP11-119D9.4, ZNF608, HHATL, SPECC1, RNF24, COLGALT2, ULK1, EPB41L1, IGDCC3, BCAS3, GPSM2, STXBP2, ANGPTL1, PGAM2, GABRG1, TBX4,
LRRN1, OR13E1P, CALCOCO1, PDZRN4, THSD7A, ADAMTS19, SIRT2, MGP, RHOQ, LRRN3, NUPR1, PRR36, B4GALNT4, GUSBP3, LPIN1, SEMA5B, PLAC1, ESRRG, FAM171B, IL17RD, VLDLR, LRRK1, VEPH1, ADGRL2, SPAAR,
KLHDC8A, PFKFB2, TGIF2, ATF7, BTG1, COL12A1, RP11-216L13.17, HCLS1, UBXN6, CLEC4F, SRC, COL4A4, MVB12B, NMNAT3, DCN, PBX1, RERE, PTMS, AC006449.1, TEF, PTPRO, SLC44A3, FPGT-TNNI3K, FKBP1B, DOCK11,
SLC6A15, LMBR1L, RALGPS1, CTTNBP2, GAB2, KDM6B, TAMALIN, RP11-1070B7.1, KHK, PSD3, ROBO3, RTN4RL2, BCHE, GARNL3, OGFRL1, ROBO1, FAIM2, ZFHX4, JAK3, TNNT1, CHST9, BTBD8, EPS15, PRUNE2, NEGR1,
TSHR, ATF7IP, VSTM2L, FGGY, SPAG9, IFT140, FBXL20, AMY2B, KMT2E, ZHX2, FGFR2, TTYH2, KCND2, TGFB2, SERPINF1, AC006449.2, ACVR2A, NECTIN2, MEGF9, ADCY2, HSD17B14, NEUROD4, BMF, SCN9A, NOX4,
HBP1, SYCP1, SLIT1, DUSP8, MAP3K15, ZER1, TCP11L2, ZFYVE9, TUBA1A, LONRF1, SLC44A2, PLXDC1, SLN, MMRN1, AKT3, CD4, CERS4, UBALD2, THRA, ROBO2, PRDM8, PTPN13, ZNF704, DUSP16, GRB14,
S1PR1, BAZ2B, STON1, LCP1, ADGRG1, STK38L, HMG20B, PPFIBP1, CNTN2, JMY, TOX, GLIS2, KITLG, GABARAPL1, ANTXR1, TBC1D17, GIPR, KLHL24, ZNF578, RFX1, SRL, ZNF555, KDM4A, ARHGEF10L

Gene list: Resistance Pi3K Glioblastoma Gbm GSE123821 1
Study: GSE123821
